Gene set: GSE26978 Rbp2flfRIP-Cre Mm Chip Islets
Species: Homo sapiens
Database: Enrichr library Diabetes Perturbations GEO 2022
Study: GSE26978
Set type: genes differentially expressed in disease samples or models against controls
Resource: https://appyters.maayanlab.cloud/#/Gene_Expression_T2D_Signatures

Up-regulated or higher (97):
ABCG8 ADCK1 ADGRL2 AGR2 AKAP14 AKNA ALDOB ALPI ANGPTL7 ANXA13 APCS APELA APOA1 APOA4 APOBEC1 ARG2 ARHGAP36 ASGR1 ASTE1 B4GALNT2 BANK1 C3 CALML4 CAPS2 CBS
CD79B CDH17 CDHR5 CHRNB1 CTSG CXCL13 DMBT1 DNAH3 DNAJC24 DPEP2 ENPP3 FABP1 FABP2 GBP3 GEM GGT1 GPATCH8 HMCN1 HOXD12 ICAM1 IFI44L IZUMO3 JCHAIN KNDC1 KRT20
LGALS2 LRAT LYPD8 MGAM MME MS4A1 MUC13 MUC2 MUC6 MYO1A MYO7A MYO7B NPY NR1D1 PIGR PLAC8 PPP3R2 PRAP1 PRTG RBM25 RBP2 RDH13 REG3G S100G SFI1
SFXN4 SHANK2 SHISA2 SLC26A3 SLC28A3 SLC5A1 SNRPC SPATA4 SPTBN2 TFF2 TM4SF5 TMEM207 TMIE TRDN TTLL9 TTPA TTYH1 UNC5CL XDH ZAR1 ZC3H3 ZG16

Down-regulated or lower (206):
PCDHB14, CTSD, SLC7A5, TMX2, SCN9A, TMTC3, PLPPR4, LY96, TNFRSF11B, ZRANB1, KPNA2, PRDX1, MSMO1, TSPAN7, CSTB, CLIP4, HMGCS1, ETF1, RBP7, DEFB1, COPS5, CCND1, PRDX2, EFHC2, ENPP4,
UBLCP1, CLDN4, SUOX, GBE1, PCP4, VMA22, TIMM17A, KANSL1, DNAJB9, EI24, HSD17B12, VMA12, CD63, MRS2, RNF128, MAPKAPK3, FXYD6, ZFP62, BOD1, TAF9B, GOT1, TCF24, AAK1, IFT70B, C8B,
TAOK1, USP51, TM9SF2, SCN3A, BNIP3, TOMM20, ISCU, FUCA2, S100A1, STOX2, TMEM106B, TMX1, DDC, ATP6V0D1, TMEM59, PSMB7, TRAPPC2, CACNA2D1, IDI1, DNAJC13, COX4I1, HAPLN1, C1GALT1C1, MSLN, OTOA,
GABARAPL2, EIF4E, TOMM40L, EIF2S2, SLC35F2, ATP6AP2, PLA2G2F, VPS35, FOSB, GTF3C2, SLC8A1, GATM, EML5, WDR12, STRBP, ME3, CPB2, MEN1, KDM7A, ACP1, FDFT1, FDPS, EMC7, MRPL36, MARCKS,
GDPD1, ASPN, ADI1, BRIX1, KCNK16, FUNDC2, MTHFD2, SPP1, ZDHHC22, SDC2, HSPA8, CCT7, MDH1, VPS50, DCTN3, SAP18, PNPLA8, MRPL46, PGF, PSMA2, RNF7, GSTM5, RFESD, FADS1, TGOLN2,
ERP44, YIPF6, INSR, EIF2A, ASNS, CETN3, MCOLN3, PTEN, DDX3X, SLITRK6, SCGN, TTC9, SPC25, MBLAC2, ERC1, DIO1, NDUFA9, PPARGC1A, YWHAQ, LGI1, HSPD1, JOSD1, OSTM1, PHC3, TRPS1,
VAMP7, DAPL1, MEIG1, YIF1B, VKORC1, RALA, ALDH1L2, NUDC, TMCO1, AIP, TMEM255A, LAPTM4A, HAX1, SLC35G2, SPG21, RGS2, HMGB1, TAF9, LRCH2, CCNH, CETN2, ELMOD1, TIMM8B, FEZ1, SUMF1,
ERH, UQCRC2, HSP90AA1, SCCPDH, MED28, INSIG1, QSER1, SARAF, PPIB, NDUFB3, RAB18, PHGDH, SH3PXD2A, EBP, ATP13A3, NUPR1, SERPINA7, PPP3R1, PIGM, UBE2V2, CNOT8, PSMA6, SIGMAR1, UBL5, GC,
COMMD6, ARPP19, HDAC2, MRPL50, SYNJ2BP-COX16, GGH
